Gene list: Betamethasone dipropionate_PANC-1
Species: Homo sapiens
Database: Harmonizome dataset Tahoe Therapeutics Tahoe 100M Perturbation Atlas
Description: Betamethasone dipropionate perturbation in PANC-1 cell line (Tahoe Therapeutics)
Set type: drug perturbation
Association: gene-drug perturbation associations by differential expression of gene following drug perturbation
Measurement: gene expression by RNA-seq

Increased expression (100):
AKAP12, HSP90B1, FNDC3B, SERPINE1, ZFP36, ERRFI1, BIRC3, EGFR, TRIO, AKAP13, FKBP5, TANC2, MYH9, KTN1, MSN, UTRN, KCNMA1, SRRM2, HPCAL1, NPM1, DNAJC5, AKT2, TPM3, HMGA2, DST,
SUPT5H, EIF4G1, MACF1, EPAS1, VEGFA, ASAP2, ANGPTL4, MT2A, HSP90AA1, MED13L, P4HB, PTPRJ, HSP90AB1, PLEKHG2, SET, WNK1, KRT8, BCL2L1, CRIM1, POTEF, PDIA3, MAP1B, SEPTIN9, NCOR2, HSPA9,
UACA, RPL3, FMNL2, ASAP1, LDLRAD3, HNRNPA1, HYOU1, PPFIBP1, MYOF, PKM, ANKRD11, CENPF, YAP1, FTH1, SOD2, GOLGA4, PDIA6, EIF3A, ATP1A4, RERE, HSPA8, HIPK2, FGD4, SLCO4A1, KRT18,
PACSIN2, ITPR2, GOLT1A, GALNT1, WDR43, IBTK, NAV2, OGT, SREK1, ATP2A2, NEBL, SDK1, NFE2L1, FOSL1, EEPD1, ZMYND8, HUWE1, CTBP2, PTPN12, SYNE2, DNAJB11, ESYT2, RNF220, CCT6A, DNAH5

Decreased expression (100):
RPS16, GAPDH, VIM, PTMA, TMSB10, SCD, FBL, S100A6, ACTG1, ACTN4, RPLP0, RPLP1, ANXA2, TM4SF1, RPLP2, RPL35A, RPS24, VCL, FTL, SAMD4B, RPS25, CD44, EIF1, ARL6IP1, RPS8,
RPL28, TPT1, RPL27A, RPS5, SEMA4B, PABPC1, SFTPA2, RPL12, LOC112694756, S100A10, RPL8, ZNF780B, RPL34, RPS21, JMJD1C, RPL11, RPS14, UBC, RPS13, RPL36A, RPL38, CARD18, B2M, LMNA, CAVIN1,
SMYD3, RPL32, RPL31, SQSTM1, ITGA2, RPS27A, NAP1L1, RPS19, TUBB, RPS23, MORF4L2, CD59, RPL23, SNX14, PGK1, MED29, RACK1, OGA, TXNRD1, ASTN2, FRMD5, AP2B1, IFITM3, RAP1B, WWTR1,
ZCCHC7, YWHAZ, RPL19, EIF4G3, SLC35F3, RPS3, RPS15, FHL2, COXFA4L3, RPL37, SERF2, WDR45B, NUCKS1, HLA-B, POLR2L, LGALS1, TMEM41B, IER3, ASPH, TAF1D, S100A9, KDM3A, ANLN, TMEM123, RPS6
